# Procarbazine-27 mg/kg in Water-Rat-Bone marrow-1d

Organism: Rattus norvegicus
Source: Enrichr library DrugMatrix
Set type: genes differentially expressed in rat or human cells and tissues after a compound
Resource: https://ntp.niehs.nih.gov/drugmatrix/

Up-regulated or higher (290):
Acta2, Actl6a, Adam15, Adgre5, Aif1, Akr1a1, Alas2, Alox15, Alox5ap, Ap2m1, Apoa1, Apoe, Arap1, ARD1, Arhgap45, Arhgdib, Arpc1a, Atp5f1d, Atp5mc3, Atp5pb, Atp6v0b, Atp6v1c1, Baz1a, Bloc1s2, Bms1,
Brd2, Btf3, C1qa, C1qb, C1qbp, C5ar1, Canx, Capg, Ccl6, Ccnd2, Cd1d1, Cd302, Cd47, Cd63, Cd74, Cdc42, Cdh3, Cebpd, Cib1, Clec4a3, Clic2, Cln6, Clns1a, Cmtm7, Cnpy3,
Cops9, Copz1, Coq7, Coro1b, Cotl1, Cox18, Cox5a, Cpne3, Cpt1a, Creb1, Cstb, Ctla2a, Ctsc, Ctss, Ctsz, Degs1, Dennd4b, Dnal4, Dnase1l3, Dpp7, Dynll1, Eif2s1, Eif3g, Eif4e2, Eif4ebp1,
Erp29, Fam111a, Fam98a, Farsb, Fbxw11, Fcgr1a, Fcgrt, Fcmr, Fcna, Fcnb, Fermt3, Fgl2, Fkbp11, Flna, Fmnl1, Fmnl2, Fnbp4, Fth1, G6pd, Gar1, Gars1, Gda, Git2, Glmp, Golga7,
Gpnmb, Gpx3, Grn, Gstp1, Gtf2b, Hcfc1r1, Hck, Hmox1, Hnrnpf, Hopx, Hp, Hspa8, Idh3g, Ifit3, Iqgap3, Irf5, Irf7, Irf9, Isca1, Isca2, Itgb2, Kansl1l, Kansl2, Kifc1, Pnp,
Kmt5c, Lamp1, Lamtor1, Lamtor4, Lat, Lbr, Lcp1, Ldha, Lgals3bp, Lilrb4, LOC100912041, LOC366772, LOC685548, Lrba, Lrg1, Lsp1, Ly86, Lyz2, Maml3, Mbd3, Mcm4, Megf8, Mgst1, Mpp1, Mrpl17,
Mrpl18, Mrps16, Mrps25, Msrb1, Mtarc2, Mybl2, Myo1g, Ncln, Ndufb8, Nedd4, Nedd8, Nek7, Nf1, Nfkb1, Nkg7, Nme1, Npc2, Npm1, Nubp1, Nudt21, Numa1, Numb, Nup37, Oas1k, Ostf1,
P2rx1, Papss1, Pcna, Pcsk6, Pgam1, Pgghg, Pik3cd, Pilrb2l2, Plbd1, Pmvk, Pola2, Polr1h, Polr2g, Ppp1cc, Ppp1r18, Ppp3ca, Prex1, Prkab1, Prkag1, Psma2, Psma6, Psmb10, Psmb3, Psmb7, Psmb9,
Psmc5, Psmd11, Psmd13, Psmd3, Psmd4, Psme1, Psmg1, Ptgds, Ptpn18, Ptprc, Pycard, Rab11b, Rab3d, Rac1, Rasa3, Rb1, Rexo2, RGD1563521, Rgs2, Rheb, Rhog, Ripk3, Rnf114, Rpl10, Rpl12,
Rpl21, Rpl6, Rps10, Rps3a, Rraga, Rrp7a, RT1-Da, RT1-DMa, RT1-DMb, Rtl8a, S100a4, Samd9, Samm50, Sdf2l1, Sdhb, Selenop, Sema6b, Serp1, Sh3bgrl3, Skap2, Slc25a20, Slc25a3, Slc48a1, Slc7a7, Slc7a9,
Smad5, Sod1, Sort1, Spc24, Spcs3, Srd5a3, Srgn, Srrm1, Srrm2, Srsf5, Swi5, Syk, Tap1, Tbc1d2b, Tbc1d7, Tfdp1, Timcc, Tmem134, Tmem176a, Tmem50a, Tmod4, Tnf, Tpm4, Tpt1, Tyrobp,
Ucp2, Unc119, Unc93b1, Usp3, Usp5, Utp3, Vamp5, Vim, Vps29, Vps36, Vsir, Ypel3, Ywhag, Zfp36, Zfp414

Down-regulated or lower (310):
Lyl1 Crmp1 Nrbp1 Kmt2b Cnp Tsc22d4 Ebf1 Wdr26 Ppp4r3a Atp5mc1 Gpbp1 Clta Eif5 Mrps23 Hdac1 Dut Stradb Eif3h Hmgb1 Cdc50a Rbm8a Plac8 Rps8 Pklr Commd8
B3GNT1 Tubb5 Bcas2 Txn1 Abtb1 Espl1 Ca2 Nfe2 Nnt Creg1 Copb2 Ptpn11 Uqcrh Stk10 Sfpq Auh Arf5 Sub1 Chst10 Nup107 Dync1i2 Orm1 Rps11 Rps20 Mrps5
Rps17 Arhgap21 Smc3 Chst12 Arl4a Fn3k Macroh2a1 Furin Gspt1 Vps51 Churc1 Wdr20 Snrnp27 Jchain Sertad2 Trim27 Cdca4 Anp32e S100a9 Racgap1 Xpo1 Snrpel1 Rpl29 Akap17a Vwf
Fbl Maf1 Cic Psme4 Hadhb Nmnat3 Plcl2 Cd53 Syvn1 Vipr1 Hnrnpk Mag Psmd5 Cnppd1 Arrb2 Ubqln4 Nptxr Gmfg Hnrnpm Tubb4b Snrpb Mier1 Eef1b2 Gclc Urod
Rbm10 Ap1s2 Bud31 Faap24 Slc30a9 Popdc2 Abcb10 Tcp11l2 Ppm1a Dnajc9 Uba2 Slpi Hmgn3 Fam117a Rpl23 Kel Selenoh Ankrd10 LOC120102456 Rbbp6 Fbxw5 Igfbp5 Bst1 Stmn1 Gabarap
Rgr Dnmt1 Zfand6 Ifrd2 Bnip3l Acyp1 Dennd5a Ptpa Topbp1 Tmed9 Ybx3 Eef2 Tardbp Arl6ip5 Tmcc2 Msl2 Diaph1 Hmga2 Pts Cxxc5 Ppp1cb Lig4 H1f0 St3gal5 Eif4g2
Rpl39 Ckap5 Ccna2 Notch2 Ndufb7 Tacr1 Adora3 Hectd1 Lgals3 Tmem86a Hal Serpina3m Nlgn2 Gclm Med1 Rpsa Eif2ak1 Prg2 Rbm39 Atp5mf Katnb1 Imp4 Tmem14c Ddx39a Ip6k1
Trak2 Adrb2 Ypel4 Ppm1f Dlgap5 Rps6 Eef1g Mthfd2 Ankrd13c Incenp Pcmtd2 Pcsk7 Gldc Cdr2 Ilk Tprg1l Inhbe Tcp1 RGD1564906 Adora1 Ube2j2 Smco4 Slc6a18 Vdac2 Pkib
Fam174a Cdkn2c Gatad2b Nop53 Atp2b1 Asns Gripap1 Cnot8 Vom2r40 Cdv3l1 Phf2 Ywhah Glod5 Tacc3 Ndufb11 Rpl32 Ptpn6 Vdac3 Nup210 Amfr Rsad2 Sltm Tspan8 Serbp1 Dapk1
Ncapd2 Dhrs1 Abcb6 Urah Smox Gypc Atp5f1a Prr13 Son Cfl1 Xpo7 Gch1 Fbxo7 Ndel1 Akt2 Ibsp H2az2 Glcci1 Gtpbp2 Mki67 Usp32 Cpeb4 Tmod1 Prpsap2 Btg2
Abhd14b Pabir1 Haus4 Top1 Atosb Pcbp1 Pon2 Fech Ccni Baat Eef1e1 Dusp2 Rbbp7 Anxa1 Rps19 Rhoc Nedd4l Rpia Ube2b Tcf19 HIAT1 Psmc2 Prf1 Septin5 Cndp1
Hemgn Atp1b3 Gpcpd1 Memo1 Coxfa4l3 Dusp14 Bpgm Ctbp1 Sdcbp RGD1561181 Lsm14a Prdx2 Cdk1 Ddx6 Emb Rack1 Clk3 Mxd4 Tfrc Rec114 Limd2 Emc6 Asic3 Rai14 Kif15
Hipk1 Mgat3 Pip4k2a Cggbp1 Mmp14 Mpst Gpsm2 Rps15 Arhgap11a Mrps12
